Gene set: 33'4'5-Tetrachlorosalicylanilide-50 mg/kg in Corn Oil-Rat-Liver-3d
Species: Rattus norvegicus
Database: Enrichr library DrugMatrix
Set type: genes differentially expressed in rat or human cells and tissues after a compound
Resource: https://ntp.niehs.nih.gov/drugmatrix/

Up-regulated or higher (318):
Ufsp2, Hadh, Cyp2c11, Hsd17b12, Slc25a3, Spcs3, Mrpl53, Ccdc47, Tmem14c, Eef2, Tsku, Hsbp1, Asxl1, Me1, Ola1, Rps8, Scn4a, Chpt1, Gys2, Jagn1, Chchd3, Aox1, Mtch2, Adra2b, Psma4,
Dapk1, Eif4a1, Tomm22, Decr1, C4bpb, Pex5, Cyp4f6, Uso1, Cyp51, Aspa, Mrps14, Gbe1, Atp5mc3, Rnls, Acaa1b, Rtcb, Clpp, Pfdn1, Osbpl9, Ppp1cb, Uox, Mcrip2, Cfi, Hspe1, Smco4,
Txnip, Atp5mf, Rdh16, Btg2, Psmc4, Rpl6, Zfp36l1, Kdelr1, Ier2, Wdr83os, Pgam1, Acox1, Cyb5a, Fh, Bri3, Kansl1l, Apoo, Gclc, Esd, Hsd17b6, Tcp1, Ccdc126, Ndufb7, Gsr, Hspa5,
Vdac3, Psmb3, Atp5mc1, Psmd2, Aifm1, Akr1c14, Mpst, Tubb4b, Mrps16, Cyp2e1, Cyp2a2, Tle5, Npm1, Pklr, Ces1e, Cyp1a2, Apoa1, Tst, Hnrnpm, Cmbl, Sec22b, Isca2, Mgat4b, Spp2, Mtarc2,
Dcxr, Nme1, Creld2, Dsp, Urah, Churc1, Pah, Hmgcs1, Sec11a, Ube2l6, Npc2, Creg1, Actl6a, RGD1565157, Nudt7, Psmd6, Slc2a2, Ace, Gfm1, Copa, Slc25a25, Eci3, Iftap, Cpb2, Serpina10,
Slc22a1, Sumo3, Ostf1, Rack1, Inhbe, Rps15, Timm13, Abcb11, Baat, Ldha, Sdhd, Cpeb4, Bet1, Apoe, Psmd3, Slc10a1, Cox18, Hspa8, RGD1561181, Hprt1, Rpl39, Ppa1, Akr7a3, Stt3b, Papss1,
Serp1, Manf, Nsun2, Apoa2, Cyp3a18, Cog3, Glyatl2, Nudt4, Bcap31, Rab5if, Anpep, Gars1, Snrnp25, Snrpel1, Olr59, Psmc1, Nedd8, Alad, Atp6v1c1, Ndufaf8, Cpn1, Adh7, Timm21, Ftcd, Gda,
Ugdh, Pdcd6ip, Samm50, Vmp1, Ddx1, Rbis, Rpl32, Tars1, Aadat, Tmed10, Cbs, Ndufa5, Snw1, Plpbp, Popdc2, Calm3, Rps19, Tmed2, Mrpl18, Cyp3a23-3a1, G0s2, Ugp2, Ak2, Comt, Psmd13,
Eif4g2, Ppp1ca, Fasn, Pgrmc1, Insig2, Adora3, Acsm2, Cltc, Acat1, Slc39a8, Map2k5, Bkgd, Hao2, Crmp1, Tm4sf4, Eif3h, Foxa2, Adh1c, Selenop, Dynll1, HSD3B, Rheb, Jun, Banf1, Sec23b,
Cops4, Cacybp, Net1, Dhrs1, Dars1, Gstt3, Ppp4r3a, Mrpl16, Nptxr, C4bpa, Akr1d1, Faap24, Hhex, Dpys, Cycs, Psma1, Auh, Rps3a, Gnpnat1, Cyp2c22, Prdx1, Mmp2, Sod1, Rpl21, Echdc1,
Fos, Tmed9, Vdac2, Tram1, Smad5, RGD1565889, Rps6, Slc22a18, Ran, Comtd1, Bag3, Sc5d, Qprt, Cisd1, Rps11, Gstm1, Gsta3, Hpn, Bola3, Snx3, Usp5, Phpt1, Bola1, Hadhb, Tacr1, Acly,
Tmem150a, Stmp1, Tmem97, Kcna2, C1qbp, Cyb5b, Nlgn2, Hmga2, Tmed7, C18h18orf32, Idi1, Atp5po, Uqcrh, G6pc1, Psmb7, Bzw1, Ptcd3, Nsdhl, Eif2s1, Serpind1, Hrg, Osgin1, Mccc1, Zfp36, Ssr1,
Calm2, Srsf5, Cdh17, Orm1, Cept1, UGT1A6, Apoc1, Gdi2, Pnp, Immt, Sephs1, Adss2, Gclm, Alb, Rcl1, Glod5, Sult1e1

Down-regulated or lower (282):
Ninj1, Rpl10, Dennd2b, Acsl4, Prph, Clec4f, Ca3, Mrpl32, C3, Ctsf, Aldh6a1, Vegfa, Anp32a, C1qb, Hal, Cela1, Serpina3m, Tsc22d1, Macrod1, Echs1, Pabir1, Tyrobp, Ugt2b15, Plbd2, Bach1,
Coq3, Jtb, C1s, Pxmp2, Ces1c, Fbp1, Grhpr, Rnase4, Cfl1, Marchf6, Icam1, Col18a1, Timm10, Tmem176a, Atp5mc2, Ahcy, Enpp3, Rpl10a, Herpud1, Gnmt, Ankrd13c, Psmb9, Cyp17a1, Col4a1, Lrp1,
Kynu, Pgap6, Fads1, Dpm2, Wbp2, Alas2, Pfdn5, Atp5f1c, Nrep, A2m, Serpina3c, Rpl12, Lamtor2, Gc, Cd74, Acaa2, Fth1, Carhsp1, Trappc6a, Nfe2l2, Selenow, Btf3, Ephx1, Rbbp6, Igfbp3,
Serf2, Sdf4, Csad, Adtrp, C1qa, Pgrmc2, Gjb1, Slc38a3, Parp16, Cnot8, Furin, Tmem53, Mgst1, Shmt2, Plg, Gk, Mgmt, Wbp11, Cdo1, Avpr1a, Cavin3, Mif, Ptgr1, Agt, Mat1a,
Fetub, Plau, Kmt2b, Glul, Ppdpf, Cyp2f4, Rpsa, Cp, Acox2, Cul3, Abhd14b, Rida, Cpt1a, Fah, Gchfr, Cd14, Diaph1, Tpt1, Lhpp, Slc7a9, Arhgef19, Znrf1, Katnbl1, Gsta2, LOC120101643,
Cd302, Prdx4, Wfdc2, Dnpep, Zfand6, Gls2, Fbxo9, Tmbim6, RT1-DMb, Nr1h4, Urod, Psma2, Dhtkd1, Cldn3, Nit2, Tprg1l, Azgp1, Pnrc1, Amacr, Ndufb10, Pxmp4, Prkd3, Rnf10, Pdlim1, Rnf7,
Ppp1r3c, Pck1, Myd88, Sult2a1, Sar1b, Cxcl12, Dpyd, Yrdc, Abcc6, Dnaja2, Pccb, Mdh2, Nme2, Pigr, Stmn1, Bsg, Cisd3, Fcgrt, Atp5f1d, Hspb8, Mrps5, Clu, Acadl, Eln, Cbr4,
Echdc2, Slpi, Hp, Acadvl, Pgcka1, Vtn, Sert1, Plaat3, Dgat2, Serpina7, Etnk1, Tmem205, Sub1, Rps10, Nr1h3, Ube2b, Otc, Hoga1, Egfr, Pemt, Ubl3, Crym, Tagln2, Gabarap, Cth,
Cyp2c6, Slc25a30, Emc3, Ptpa, Pttg1ip, Ccl6, Mpnd, Pon1, Lamp2, Retsat, RT1-Da, LOC366772, Araf, Mpp1, Ip6k1, Mbl1, Coa5, Selenof, Sigmar1, Nqo1, Ddc, Hmgb1, Mrps35, Wbp1l, Smim14,
LOC100125365, Apcs, Gamt, Amfr, Os9, Luc7l2, Nipsnap3a, Reep6, Rbp1, C9, Pdia3, Son, Scp2, Ptgis, Rarres2, Mpc1, Fuca1, Serping1, Nipsnap1, Dmgdh, Ndufs2, Upb1, Coq9, Anapc5, Pecr,
Ndufb8, Khk, Clpx, Lipc, C5l1, Ldhal1, Ethe1, Ttc13, Mst1, Rpl18, Rcbtb2, Trpc4ap, Abhd2, Srd5a1, Ei24, As3mt, Cars1, Asic3, Lamp1, Serpina3n, Use1, Pts, Arf5, Sparc, Cxcl1,
Reln, Tmem183a, Depp1, P4hb, Fads2, Asgr1, Rab29
